CB 13
Homo sapiens, Enrichr library Proteomics Drug Atlas 2023

Set type: proteins whose abundance changes after treatment with a compound
Resource: https://www.nature.com/articles/s41587-022-01539-0

Up-regulated or higher (144):
ABCD4, ABRACL, ACD, ADARB1, ALG10B, ANKRD10, ANKRD13D, ANP32A, ARID5B, ARMC7, ARNT2, ASIC1, ATE1, ATG12, ATP1A4, BORCS5, CCDC150, CCDC97, CCND3, CDC25A, CDK14, CDX2, CEP68, CLIC6, CLTA,
CNTRL, COL6A3, CYP24A1, DDAH2, DDX4, DIABLO, DISP2, DOCK4, ENO1, FABP6, FAM177A1, FBXL20, FBXO34, FGB, FN1, GAREM1, GATC, GGACT, GINS4, GRK5, GTSF1, HAUS7, HINT3, HMCN1, HMGCR,
HNRNPA1, HPCAL4, ID1, IFI30, IFT22, IPMK, IQCE, ISCA2, KCNAB2, KDELR1, KIRREL1, KLF13, KLHDC3, KLHL24, LSM1, MAGEA12, MCFD2, MED28, MED31, MLX, MOSPD1, MPZL2, MRFAP1, MT2A, MTERF2,
MTFR1L, MTRF1, MYL6, MYT1, NFU1, NFYB, NR1D2, OGG1, PDGFC, PEF1, PEMT, PIH1D1, PLEKHA6, PMF1, PNKD, POLR2I, POP5, PPARD, PRF1, PRKCQ, RAB5IF, RASSF3, RBMS1, RFXAP, RNASEH2C,
RPE, RPS27A, RUFY3, SEC11C, SF3B5, SFI1, SGSM1, SLC25A36, SLC35C1, SLC38A7, SLC5A3, SMN1, SNRNP35, SNRPF, SP3, SP4, SPC24, SRXN1, SUPT4H1, SYNE1, TFDP2, TICAM1, TIMM9, TLE1, TMEM184C,
TNFAIP8, TTC27, UBC, UBE2R2, UBQLN1, UBQLN2, USP27X, VEZF1, VSIR, VWA5A, WWC3, XIRP2, ZDHHC6, ZKSCAN2, ZNF28, ZNF302, ZNF428, ZNF600, ZSWIM9

Down-regulated or lower (145):
- FGFR4 (fibroblast growth factor receptor 4)
- TMPPE (transmembrane protein with metallophosphoesterase domain)
- DOLPP1 (dolichyldiphosphatase 1)
- CMPK2 (cytidine/uridine monophosphate kinase 2)
- SLC16A6 (solute carrier family 16 member 6)
- PPIE (peptidylprolyl isomerase E)
- GDE1 (glycerophosphodiester phosphodiesterase 1)
- ADGRF1 (adhesion G protein-coupled receptor F1)
- PCSK9 (proprotein convertase subtilisin/kexin type 9)
- SYNE4 (spectrin repeat containing nuclear envelope family member 4)
- TOMM5 (translocase of outer mitochondrial membrane 5)
- ZNF729 (zinc finger protein 729)
- RAET1G (retinoic acid early transcript 1G)
- RBM4B (RNA binding motif protein 4B)
- PRELID1 (PRELI domain containing 1)
- SMTN (smoothelin)
- CD99 (CD99 molecule (Xg blood group))
- TCP1 (t-complex 1)
- AAMDC (adipogenesis associated Mth938 domain containing)
- TMEM200A (transmembrane protein 200A)
- REEP3 (receptor accessory protein 3)
- NDUFAB1 (NADH:ubiquinone oxidoreductase subunit AB1)
- PLA2G6 (phospholipase A2 group VI)
- NCOA4 (nuclear receptor coactivator 4)
- FGGY (FGGY carbohydrate kinase domain containing)
- PTTG1IP (PTTG1 interacting protein)
- CEP85L (centrosomal protein 85L)
- MMAB (metabolism of cobalamin associated B)
- RAD1 (RAD1 checkpoint DNA exonuclease)
- INPP5J (inositol polyphosphate-5-phosphatase J)
- RWDD2A (RWD domain containing 2A)
- HIKESHI (heat shock protein nuclear import factor hikeshi)
- IPPK (inositol-pentakisphosphate 2-kinase)
- SCD (stearoyl-CoA desaturase)
- PFKFB1 (6-phosphofructo-2-kinase/fructose-2,6-biphosphatase 1)
- DDIT4 (DNA damage inducible transcript 4)
- TMEM230 (transmembrane protein 230)
- BET1L (Bet1 golgi vesicular membrane trafficking protein like)
- COL14A1 (collagen type XIV alpha 1 chain)
- ICMT (isoprenylcysteine carboxyl methyltransferase)
- PTGS1 (prostaglandin-endoperoxide synthase 1)
- CSGALNACT2 (chondroitin sulfate N-acetylgalactosaminyltransferase 2)
- TSPAN3 (tetraspanin 3)
- VPS37C (VPS37C subunit of ESCRT-I)
- HKDC1 (hexokinase domain containing 1)
- CKS1B (CDC28 protein kinase regulatory subunit 1B)
- LAMC2 (laminin subunit gamma 2)
- TRAK1 (trafficking kinesin protein 1)
- CD63 (CD63 molecule)
- CLGN (calmegin)
- RPP25 (ribonuclease P/MRP subunit p25)
- RECQL4 (RecQ like helicase 4)
- SPPL3 (signal peptide peptidase like 3)
- ALPK3 (alpha kinase 3)
- ARG2 (arginase 2)
- REX1BD (required for excision 1-B domain containing)
- ZSWIM8 (zinc finger SWIM-type containing 8)
- CAV2 (caveolin 2)
- MOCS2 (molybdenum cofactor synthesis 2)
- SSU72 (SSU72 homolog, RNA polymerase II CTD phosphatase)
- XBP1 (X-box binding protein 1)
- FDFT1 (farnesyl-diphosphate farnesyltransferase 1)
- EHD3 (EH domain containing 3)
- RBX1 (ring-box 1)
- IER2 (immediate early response 2)
- TMEM222 (transmembrane protein 222)
- HFM1 (helicase for meiosis 1)
- SLC16A10 (solute carrier family 16 member 10)
- ATP5PF (ATP synthase peripheral stalk subunit F6)
- PPP1R14B (protein phosphatase 1 regulatory inhibitor subunit 14B)
- TMEM9B (TMEM9 domain family member B)
- PGPEP1 (pyroglutamyl-peptidase I)
- POLR2K (RNA polymerase II, I and III subunit K)
- B2M (beta-2-microglobulin)
- KCTD12 (potassium channel tetramerization domain containing 12)
- VCPKMT (valosin containing protein lysine methyltransferase)
- SIGIRR (single Ig and TIR domain containing)
- MPP1 (MAGUK p55 scaffold protein 1)
- ACSS2 (acyl-CoA synthetase short chain family member 2)
- CDPF1 (cysteine rich DPF motif domain containing 1)
- MREG (melanoregulin)
- TIMM8B (translocase of inner mitochondrial membrane 8 homolog B)
- PRMT6 (protein arginine methyltransferase 6)
- FTL (ferritin light chain)
- PLPP2 (phospholipid phosphatase 2)
- PEX13 (peroxisomal biogenesis factor 13)
- CES2 (carboxylesterase 2)
- BRMS1L (BRMS1 like transcriptional repressor)
- JUN (Jun proto-oncogene, AP-1 transcription factor subunit)
- CCNE2 (cyclin E2)
- ANXA6 (annexin A6)
- PHLDA2 (pleckstrin homology like domain family A member 2)
- PLAUR (plasminogen activator, urokinase receptor)
- SEMA7A (semaphorin 7A (JohnMiltonHagen blood group))
- FAR1 (fatty acyl-CoA reductase 1)
- LRRC28 (leucine rich repeat containing 28)
- HMGN4 (high mobility group nucleosomal binding domain 4)
- CNIH4 (cornichon family member 4)
- AZGP1 (alpha-2-glycoprotein 1, zinc-binding)
- S100A16 (S100 calcium binding protein A16)
- RWDD4 (RWD domain containing 4)
- PLEC (plectin)
- GRAMD1A (GRAM domain containing 1A)
- RBL2 (RB transcriptional corepressor like 2)
- XTBD1 (XRN2 binding domain containing 1)
- TACSTD2 (tumor associated calcium signal transducer 2)
- RASSF2 (Ras association domain family member 2)
- ACTBL2 (actin beta like 2)
- GAS6 (growth arrest specific 6)
- CYLD (CYLD lysine 63 deubiquitinase)
- WARS2 (tryptophanyl tRNA synthetase 2, mitochondrial)
- ICA1 (islet cell autoantigen 1)
- SLC39A11 (solute carrier family 39 member 11)
- TMEM128 (transmembrane protein 128)
- CYBRD1 (cytochrome b reductase 1)
- SGCE (sarcoglycan epsilon)
- HMGN1 (high mobility group nucleosome binding domain 1)
- VMA12 (vacuolar ATPase assembly factor VMA12)
- PCGF1 (polycomb group ring finger 1)
- ENSA (endosulfine alpha)
- LYPD3 (LY6/PLAUR domain containing 3)
- LMAN2 (lectin, mannose binding 2)
- NBR1 (NBR1 autophagy cargo receptor)
- MR1 (major histocompatibility complex, class I-related)
- TANC2 (tetratricopeptide repeat, ankyrin repeat and coiled-coil containing 2)
- MTMR12 (myotubularin related protein 12)
- FGFBP1 (fibroblast growth factor binding protein 1)
- MYCBP (MYC binding protein)
- SDC4 (syndecan 4)
- PARP3 (poly(ADP-ribose) polymerase family member 3)
- GALNT5 (polypeptide N-acetylgalactosaminyltransferase 5)
- GRN (granulin precursor)
- CRTC3 (CREB regulated transcription coactivator 3)
- HNRNPC (heterogeneous nuclear ribonucleoprotein C)
- MICB (MHC class I polypeptide-related sequence B)
- FAM20C (FAM20C golgi associated secretory pathway kinase)
- SGF29 (SAGA complex associated factor 29)
- RPL29 (ribosomal protein L29)
- OCIAD1 (OCIA domain containing 1)
- YIPF1 (Yip1 domain family member 1)
- KLHL15 (kelch like family member 15)
- YIF1B (Yip1 interacting factor homolog B, membrane trafficking protein)
- TRMT11 (tRNA methyltransferase 11)
- SPIN4 (spindlin family member 4)
- RNPEPL1 (arginyl aminopeptidase like 1)
